# TBX3 SHRNA HFF HUMAN GSE76572 RNASEQ DOWN

Organism: Homo sapiens
Source: ChEA3 benchmark signatures
Content: genes that go down after a single transcription factor is knocked out, knocked down or overexpressed (GEO study)

Genes (236):
UACA MAP4 TXNDC5 NBR1 DNAJC10 TIMP2 FKBP10 SULF1 CSDE1 IGFBP5 NACA CALU BTN3A3 OLFML3 TMEM59 CDK2AP1 TMED9 HSP90AA1 GANAB AHNAK SMN1 EEF1A1 TPM2 TPT1 IFITM3
CD81 P4HB ATP6AP2 TMSB10 PABPC1 CRIM1 CD44 SLC9D1 MYL9 TMED10 COL3A1 RPN2 RPS4X COL6A2 IGFBP4 FSTL1 RPL23A MAGED1 GABARAPL1 RPL17 TLE5 PTMS LDHA RPL27A PTP4A2
RSL24D1 HSP90B1 RPL22 CAPZB TAGLN CALM3 SERF2 RPL23 FBLN1 L1CAM RPL38 SOD1 RPL19 H3-3A RPL39 WASHC2C RPL14 MXRA5 NR2F2 B2M HNRNPH3 RPL12 RPL7A S100A11 RPL15
GOLGA8A PSAT1 DRAP1 SF3B1 ASAP1 DSTN CTSZ THY1 RPS25 ATF4 LRRFIP2 ADAM9 CD59 DCN IFITM2 ANPEP GNAS PTPN13 MYL6 TUBA1A ATP5F1C DDR2 CAP1 MT-CO2 COL11A1
RPL21 CALD1 RPL7 IFIT1 APP ATP5F1E EIF3C RPL31 COL5A2 SSR2 ATP2C1 SKP1 RPS27 EMC7 TPM1 PSG4 RPS8 PRSS23 PDIA3 HNRNPA2B1 CFL1 SCARB2 GALNT5 RPL27 PTGS1
PFN2 CD99 LAMP1 CXCL12 DST GTF2IP1 APLP2 CANX CALM2 OS9 TPM4 PAMR1 RPS18 SYNPO2 MYL12A TPI1 MARCKS PTTG1IP USP53 SERPINB7 ATP5PD AP2M1 PLAT MYL12B RPL36AL
ANXA2 SERPINE1 LGALS1 CTSC RPS17 DDX5 PFDN5 RPS10 PAPSS2 ARMC9 SLC38A11 IGFBP6 RPL41 GJA1 PARVA SGCB RPS6 COL5A1 SEC31A TIMP1 CAV1 HNRNPA1 HNRNPA3 RACK1 ANXA5
RCN1 AKAP6 COL12A1 TRAM2 XRCC6 TMSB4X MXRA7 CTSL CRTAP RPL32 THBS2 GLG1 EXT1 RPL11 TAX1BP1 CD63 ARPC3 RPL3 GSN PCOLCE FN1 NME2 ERP29 PRRX1 ANXA1
RPL4 RPL37A LUM RPS24 ITM2B SLC39A7 MMP2 PDIA6 COL1A2 MYOF PCYOX1 SRP14 RPS29 TIMP3 UBA52 WNT5A IGFBP7 PPIB ARPC2 RPL37 RPS15A THBS1 COL6A1 MASP1 S100A10
RPL30 STMN2 S100A6 ITGB1 TGFBI PSMC1P1 COL6A3 HSPA5 S100A4 RPS27A HDGF
